# GPRC5C knockdown 96h HEPG2

Organism: Homo sapiens
Source: Enrichr library L1000 Kinase and GPCR Perturbations
Set type: genes differentially expressed after knockdown, knockout, mutation or overexpression of the named gene
Resource: https://clue.io/

Up-regulated or higher (300):
ZNF79, STX2, CHRNG, NOVA2, SCAND2P, OPRL1, SPIDR, ZKSCAN4, MKRN3, ZNF224, CEMP1, NSUN7, OPN1SW, FAM204A, FOXP3, EIF4A2, FGF22, EZH1, ABCD4, ACTR8, DCAKD, ZNF280B, ZNF235, OR1E1, FMO6P,
F2RL3, ZNF391, SLTM, RAB40AL, PPP4R2, RHEB, SLC6A2, CTAGE11P, SOX14, URB1, AVPR2, KRTAP9-9, RRP12, ARHGEF7, E2F2, PSG11, PRDM16, CEP290, MAPKAPK5-AS1, PTPN14, PPIAL4A, TXNRD2, POFUT2, FAM224A, PKNOX1,
WIZ, LLPH, DTX3, UBE2D2, PPP2R5C, IFNW1, UBR2, ZC3H7B, PPIA, DMWD, AKIRIN2-AS1, PCDHGC3, KNL1, TEX15, FRS3, SP3P, DGKE, ZBTB7C, PPARA, NOL10, TTI2, FRAS1, SPATA6L, GTF2A1, CEP104,
RPS6KA6, TTLL5, CACNG5, ASB4, MSL3, GPR32, DHX34, UTP25, RARG, ACKR2, DYRK1B, TXLNG, ZSCAN32, ARNT, FAM182B, ZSCAN16, CYLC1, PWP2, LDHAL6B, KRT38, PHF3, EPB41L5, RAD52, PBOV1, RRAGB,
EDRF1, OR2B2, GPR173, PDE7B, CMA1, CATSPERG, TAS2R8, ZBTB14, CNOT8, PURG, PRPS1L1, RPS14, DYRK1A, PCDH11Y, VPS53, ZNF322P1, MECOM, TBC1D22B, BRWD1, GPALPP1, COLEC10, FBXO38, GAPDH, PBRM1, FOXE3,
TAOK2, TRIM48, NDUFA5, GABRA3, PARG, ACTL7B, GART, CHRNB4, TMEM238L, WRNIP1, SLC28A2, RPS10, CHRNB3, RPS3A, DNAH17, CCT8L2, MAU2, CDC5L, KLHL4, GPR137, CEP83, PARP11, BTN2A3P, EPPIN, RRP1B,
FBXW10B, ATF2, ZNF41, QPCTL, EDN2, EEF1A1, IFT38, ANKRD26, TRAPPC10, SPACA1, CEP162, SCN11A, ZNF143, SP1, FNDC3A, FAM66D, NKX6-1, NRF1, RRH, TAF1A, LMO1, OR2H1, TAF7L, NR4A1, ZCCHC4,
PDE3A, STX6, BPNT1, RXRB, NACA2, RPLP1, GATC, MAGEB3, TAF6L, RACK1, SH2D3C, UBQLN3, ARFGEF2, SPAM1, IFNA6, RPS4X, QTRT2, NEUROG3, AMELY, TPT1P8, CTAGE1, PGPEP1, IFNA2, HTR7P1, C5AR2,
ASIP, PCDH11X, DLGAP1, WHRN, AIRIM, XIAP, IQCK, ALDOAP2, SIKE1, AVPR1A, ABL2, MS4A5, ZNF550, ATXN3, ZNF749, VPS50, CYLC2, PHF24, HS6ST1, TSBP1, GSG1, ATF6B, HUS1, WDR55, KRTAP2-4,
CHRNA10, MARK3, ZNF444, SOX5, PDGFB, TACR1, KRTAP5-9, BRAP, DNAJB6, SPATA1, FAM149B1, TAAR5, TRAP1, ONECUT1, LOC100507619, ADAM5, RNLS, MTMR10, DNAAF8, VENTXP1, MSI1, CDC40, PHKG2, SMIM2, ADCYAP1R1,
ULK4, ARSD, CYRIB, DTWD1, RIPPLY3, ZZEF1, TNP2, IL23A, HSF2, KLHL20, EPS15L1, CUL4A, IFNA1, MC2R, SBNO1, GNL3LP1, PPEF2, AFDN, ZNF701, POU6F2, KIF2A, APBB2, DIMT1, ANKMY1, SUGP1,
OSBPL7, ZPR1P1, SLC4A7, CPS1-IT1, CDKAL1, ZBTB6, BTN2A1, SHOX, MCM3AP, TBX1, LOC389906, MGC4859, NXF1, RNF2, CNTN5, RPLP0, RAB40A, MAPK4, LCOR, GID4, CSPP1, SETDB1, ANGEL1, DKFZP434C153, BICDL1

Down-regulated or lower (300):
ABCC8 ACAP1 ACHE ACTL6B ADM2 AFF3 ALOX12B AMN ANGPT4 ANXA2 AP1B1 AP5S1 ARK2N ARL2BP ARMC7 ARSF ASIC4 ASS1 ATP11A ATRN B3GALT4 B4GALT2 BABAM2 BAIAP2L2 BIN3-IT1
BUB1 CACNA1B CACNA1D CADPS CALM2 CAMK2G CAPN11 CASZ1 CBY1 CCDC134 CCDC87 CCDC9 CD22 CDKL5 CELF3 CELSR3 CFAP74 CHRNA6 CHRNE CIITA CLN6 CLOCK CNDP2 COX4I1 CPLX2
CREG1 DBNDD1 DDX28 DHRS7B DIAPH1 DIO3 DLK2 DNAJC16 DOK3 DUS2 DUX1 DYNC1LI2 E2F1 E2F4 ECE2 EDC4 EIF2D EIPR1 EMC1 EMC9 EN2 ENDOU EPHA1 F10 FAIM2
FBXL8 FGF17 FKBP15 FKBP4 FKBPL FOXC2 FOXL1 FSTL4 GDF15 GFOD2 GIPR GJA8 GM2A GMEB2 GNAO1 GOLGA2 GOLGA8G GPATCH4 GPR162 GRIA3 GRIN1 GTSE1 GUCA1B HAAO HAUS4
HCRT HECW1 HERC2P3 HFE HGC6.3 HIGD1B HMOX2 HNF1A HNF4A HPS6 HS1BP3 HS3ST3B1 HSD17B14 HSF4 HTR3B HTT HUWE1 ICMT ICOSLG IDH1 IDI2-AS1 INKA2 INO80D INTS3 JAK3
KCNA1 KCNC2 KCNH1 KCNK7 KIAA0319L KIF26B KLF8 KLHL36 KLK13 KPLCE KREMEN2 KRT35 LFNG LGALS14 LHX5 LILRB4 LINC01711 LINC02249 LMTK2 LSR LTB4R2 LZTS3 MAN1B1 MAP3K6 MC3R
MED8 MICU1 MINAR1 MMP24 MNX1 MON1B MRTFA MTMR8 MTNR1A MUC3A MUC3B MXD4 MYH15 NAGLU NDST3 NDUFAF5 NENF NF2 NLRX1 NOP56 NOS1 NPAS1 NPC1L1 NPFFR1 NRXN1
NT5C OPCML OR12D2 OR2F1 OSGIN2 OTOF OXCT2 P2RX2 PCDHA10 PCNA PCSK5 PDE6G PDPR PEG10 PEX3 PFKFB4 PGAP3 PHLPP2 PIGO PLCB2 POP7 PPP2R5E PPY2P PRDM8 PRKG2
PRRG2 PSORS1C1 PXMP4 RAB1A RAX RBFA RBP3 RECQL4 RER1 RGS11 RHBDL1 RHOBTB2 RIT2 RMND5B RNASEH1 RNF122 RPA2 RPL17 RPL19 RPL30 RPL35 RPS20 RPS27A RPSA RRM1
RRP7A SARDH SCN1B SF3B3 SFI1 SH2D3A SH3BP1 SHB SHH SHMT1 SIGLEC5 SIGLEC7 SIGLEC8 SLC25A23 SLC25A6 SLC35F6 SLC39A1 SLC39A2 SLC6A5 SLC7A5 SLC9A5 SLC9A7 SLURP1 SMYD5 SPTBN4
SRD5A2 SS18L2 ST3GAL2 STOML1 STRADA STRN STUB1 TADA3 TBL1Y TBL2 TCTN3 TEX261 TFCP2 TFEB TK2 TMA7 TMED1 TMEM248 TMEM59L TMSB10 TOE1 TOM1 TRAF2 TREX2 TRIOBP
TTC27 TTTY14 TUB TUBA1B TUBB TULP1 UBE2D4 UBOX5 UMPS VAV1 VPS4A WDR59 WDR62 XKR8 XRCC6 XYLB YIF1B YIPF2 ZBTB7B ZNF335 ZNF384 ZNF460 ZNF710 ZNF771 ZNF821
